Organism: Homo sapiens
Source: Enrichr library LINCS L1000 Chem Pert
Set type: genes differentially expressed after treatment with a drug or compound
Resource: https://clue.io/

Up-regulated or higher (221):
AASS, ABCA5, ABCA6, ABHD2, ADAM11, ADAMTS7, ADCY2, ADCYAP1, ADH5, AGRN, AK2, ALDH7A1, AMDHD2, ANAPC5, ANGPTL2, ANKRD17, ANP32A, AP2S1, APOE, AQP1, ARHGAP33, ARHGAP35, ARHGEF3, ARID4B, ARL6IP1,
ARSD, ASMTL-AS1, ASRGL1, ATP11A, ATP1A1, ATP2B3, ATP2C1, ATP6V0E1, ATP6V1F, AURKA, BAP1, BCAN, BCL2L14, BCLAF1, BIN2, BLNK, BLOC1S1, BPESC1, BTF3P11, C11orf71, C2CD5, C2orf42, C3, C3AR1, C5,
CACNG4, CACNG5, CACYBP, CALM3, CALU, CAP2, CARMIL1, CASP1, CASP6, CASQ1, CAV1, CAV2, CBLL1, CCDC59, CCDC91, CCHCR1, CCKBR, CCL25, CCND2, CCR9, CD44, CD84, CDC45, CDH3, CELF3,
CEP104, CFH, CHD8, CHMP4A, CHMP6, CLDN14, COCH, COIL, COPZ2, CORO1A, CREB3L1, CUL5, CYSLTR2, DCUN1D4, DDX31, DERA, DGCR11, DICER1, DNAAF2, DSG2, DSN1, DUSP5, DYNC1LI1, EDEM3, EGFR,
EI24, EIF1AX, EIF3G, EIF4EBP2, ELF5, EMC7, EN1, ENTREP3, EPOR, ETV2, EZH2, FAIM, FAM174C, FBXL12, FGF5, FMO2, FOXC2, FOXRED2, FUBP1, GABRB2, GABRB3, GALNS, GAPDH, GCFC2, GGA2,
GLP2R, GOLGA2, GPR107, GPR22, GPR31, GREM2, GRIK1, GTF2E2, GYPA, GZMA, H4C4, HDGFL3, HEMK1, HESX1, HIGD1B, HIGD2A, HLF, HNF4G, HOMER2, HSD17B11, HSF1, HSP90B1, HSPH1, HYMAI, ICAM3,
IGHM, IL1R1, ITGA4, ITGB4, ITGB5, JPT2, KIF5C, LAP3, LRPAP1, LSM14A, MACROH2A1, MAP3K7, MNAT1, MPC2, MTERF3, MYOZ2, NABP1, NFIB, NOS3, NOSIP, NPHP4, NPM1, NQO2, NR0B1, NR0B2,
OR10H2, P4HA2, P4HTM, PAGR1, PHKB, PKP3, PLXDC1, POP5, PPCDC, PPIL2, PRCP, PRKAR1B, PTK2B, PTPRF, PWP1, QTGAL, RAD50, RASA1, RASGRF1, REEP5, REG1CP, RFC2, RHOV, RIMS2, SLC19A4P,
SLC27A3, SMNDC1, SPACA9, SPAG7, TAF1A, TCERG1, TCP10L3, TERF2IP, TLCD3A, TM4SF1, TRIM13, UBE2C, UTP14A, VCAM1, VWA7, ZKSCAN5, ZNF586, ZNF821, ZNF862, ZNF91, ZWINT

Down-regulated or lower (82):
ELSPBP1, IGLV2-23, CLOCK, TNFAIP8, FBXW10B, EGFR, CLEC1B, TEAD3, FERMT2, CASK, FCER2, ABHD6, CASKIN2, CHEK2, C11orf58, TDRD3, CHD3, PRKCI, FKBP1A, ADCY9, HSP90B1, GABRP, EBLN2, GABRR2, ASB8,
CROCCP3, ATP5MG, EHBP1, KNOP1, DSP, ALDH9A1, APOA1, GAS7, AAMDC, GNS, PCNX4, FKBP14, CCL22, CEP97, CHL1, HSPA13, MKNK1, DDB1, EID1, GP1BA, ABCC6, COX7C, ARAP2, EPHA4, ERAL1,
DPY19L2P2, AAGAB, CILP, ABCF2, DHDDS, GPAA1, ESR1, ALDOA, COL6A1, KRAS, ACTR5, BTD, DPF2, ABCC8, NRXN2, DNPH1, C1orf56, IFNA16, ASF1A, BCKDHB, SQLE, VPS51, IFNA14, BDH1, IFNGR1,
ALDH18A1, IL12A, ELK4, OXCT1, COPB2, CUL9, LSR

Set: CPC010 A375 6H-BRD-K53932786-10.0
